# BUB1B knockdown 96h MCF7

Organism: Homo sapiens
Source: Enrichr library L1000 Kinase and GPCR Perturbations
Set type: genes differentially expressed after knockdown, knockout, mutation or overexpression of the named gene
Resource: https://clue.io/

Up-regulated or higher (300):
MAPRE2 LOC100131510 GJA9 ATXN8OS AAMP USP29 PAPOLB SIRT7 OR12D3 KLHL35 CCDC87 SLC2A4 KNL1 TMEM11 DRC11 ASCL3 OR10H3 SAGE1 KRT37 ARIH1 SLC6A2 AGGF1 HTR1A HS3ST1 UPK1A
CFAP74 SPIN2A PIAS4 DNAAF8 SBNO1 SEC14L3 GALR1 OR10C1 PCDHA2 ADCY9 PCDHB11 CTDP1 HTR1F CLN5 SLC9A1 ACVR1B NOS1 ZNF549 F11R EPS15L1 LIMD1 ZNF460 GPATCH4 LOC100129648 MUSK
MIER2 PRO2964 AR GJC2 PTPN21 SNTB2 POU6F1 OVOL2 GABRQ IFNW1 GCKR PSORS1C1 GTPBP1 CTAGE11P BRS3 IDH1 RPL11 C1orf159 RAN MYCBP PSPN ITCH NOL12 ULK4 KIR2DS4
RPS16 CRHR2 H4C7 FBXW10B TAS2R4 RCVRN TRPV5 PMFBP1 MAU2 RPL3 ATXN7L1 KRT84 SLC6A6 ARHGEF15 PER2 NPC1L1 NOC4L SMG7-AS1 RIMS2 CHD4 PRDM5 GPR107 BMP8A PIAS1 NFE2L2
CLN8 ETV3 FBXO22 PLXNA2 DRD1 H2BC11 RASAL2 AKAP8L LOC389906 IFNA16 CLK3 BAZ2A ZMAT5 CLCN4 RUNX2 CARD14 GCM2 RNF40 PMCHL1 DLGAP1 ASMTL-AS1 BTRC LINC00837 BTN1A1 ATP2B3
MARK2 OSGIN2 ZNF749 SPO11 MYH7B GPR21 FKRP CNOT9 NEUROD4 NOX3 KLF8 PRRG1 SLC3A2 RARS2 RFX3 FAM186A PKDREJ TAOK2 GPR173 H2AP KPNA1 ZNF668 PCDHB17P POLR2A PEX26
STK11 FLJ20712 LINC01565 ESS2 FSCN2 GPX5 CACTIN ATP6V0C ZNF324 MINAR1 MTERF4 ATP6V1D HCN4 HR44 ADAM5 DOK3 USP2 NRG2 USP53 SLC66A3 RARB HCRTR2 JMJD6 YY1 ABRAXAS2
PLAAT2 ZNF609 CHAT SPATA6L BMP1 PYGO1 SDHAF1 SLC2A1 KCNH4 NPY4R HRH4 RBM34 RPN1 ERCC4 SUGP1 CTAGE1 IQCK CLCN5 ZNF507 NAA60 TET3 ZNF154 DOCK5 TMF1 SP2
PPP4R2 PCDHGA9 POLDIP3 ZNF695 PRPH2 INSL6 ARSB FGF16 TRIM5 PDZD7 MAGOH2P ABHD2 TRPC5 ZNF8 RPL24 PLK3 ZSWIM1 ZNF234 PDPK1 OR2F2 PPP5C OR7E24 OR2J3 CLIC2 CD28
CCN4 OR10H2 UBOX5 HSD17B3 SGCD DPYSL4 ZNF134 GBX1 CDK12 FOXN3-AS2 CLEC1B UBE2A NCOA2 OGFOD2 LOC100130741 CCDC30 RNF122 PSG11 MLN TIAM2 USP46 NPFF SLC5A7 BTC TBXA2R
STEEP1 MPL SRC NPHP1 SMIM2 TAS2R16 NIPSNAP3B PNMT PRAMEF12 SCAND2P ZNF132 MOS ZSCAN12 MEAK7 SCN10A FEM1B PRKN NR5A1 ERICH1 LRRN2 CAPN10 OMP GABPB1 PDYN MC2R
TRAF6 CXCL5 OR2B2 NPY6RP ELK4 ANXA2P1 ITGB1 TLL2 CHRNB4 RBM19 GOLGA6A OR7C1 FAM76A PLSCR2 LCOR SLC35A2 RP2 MTMR3 DECR1 MVK KIR3DX1 CHRNB3 HSPA1L SPMAP2 ADAM12

Down-regulated or lower (300):
SNX6, IVD, ELOA2, MAG, HOXA2, GGTLC2, LOC282997, PAX3, LOC57399, ADARB1, KCNIP2, SYP, CDKL5, RPS3A, NOP14-AS1, PLCB2, MAPK1IP1L, HUNK, MRPS2, P2RX3, CANT1, RTEL1, GRIP1, DAB1, DNAJC28,
SACK1E, ACAP1, WDR55, SPATA1, VSX1, SULT4A1, HOXD12, GP5, H4C13, PRKACG, STAMBPL1, CYP2D6, RPL36AL, ADRB3, CRYZL1, ADAMTS7, RND2, NOVA2, TTC38, SYT5, DOC2B, DCLK2, SLC52A1, PKD1L1-AS1, MYH14,
FLJ11292, MYH4, DLG4, B3GALT1, EXD3, GSTK1, FAM182B, TMEM94, NMUR1, FAM86C1P, DLX6, FAM66D, TRMT9B, TMEM156, MLL4, GTF3C3, OR10H1, ARMCX4, MAPK8IP2, C13ORF41, ATAD5, LOC400084, UBE2D4, CNGB3, GLP1R,
GNAT1, CRX, PTGDR, OLIG2, C22orf46P, IQSEC2, NTN3, MROH9, ZFP2, TDRD3, FANCG, AVPR2, CMPK1, MCM3AP, CHAF1B, SIGLEC8, PCDHB8, ENOPH1, OR2H2, LRRC37BP1, IMPG2, KCNK7, SFMBT1, L3MBTL1, XIST,
NPAS1, DERA, ANKS1B, IAPP, TMC7, TADA2A, ROM1, PCBP3, VPS45, POU4F3, MTERF1, PRAMEF10, SLC1A7, CNGB1, SPDEF, ZNF221, SLC34A1, TACR1, IL26, PHC3, DGKE, ENTPD2, PTPRO, MRPS16, MUS81,
SERGEF, NLRP1, SCIN, MBOAT7, OSM, MRE11, SMPDL3B, CELSR1, PTGER3, OSGEPL1, VASH1, CEMP1, TEDAR, NR2E3, HNRNPD, FEZ2, SLC28A2, NIN, ZFR2, KRT3, SLC13A2, GPR37L1, SCN2B, POLL, TONSL,
PDX1, IL9R, DGCR6L, DMC1, MAPK11, CACNG5, DUS4L, BPHL, CLASP2, NKX6-1, ANKRD53, CADM4, SSTR2, ELP1, PPP4R4, SNTG2, NCOR2, GUCY2C, ACOXL, CROCCP3, ELAC1, TSPY1, RCE1, GRM1, KLK15,
MSI1, RFXAP, CCDC57, FETUB, BPNT1, DCC, RPL5, LHCGR, NRIP2, AK2, SSTR5, PKNOX1, CABP2, MASP1, NECTIN1, LOC100508797, ANKRD26, GBX2, THAP3, TRBC2, OR12D2, RPL17, EML3, TP53BP2, CNDP2,
UNC93A, BTF3P11, ERN2, SAMD14, MAPRE3, KCNC2, CRYGC, AFF3, ATP2C2, RBP3, CCZ1, NHLH2, FABP2, TBC1D29P, PAAF1, RPL29, MKRN7P, RFX5, ARHGAP44, AOC4P, TNFSF11, BRME1, ZNF157, RGS6, RPL12,
ITFG2, ADGRB1, CATR1, HCRTR1, RPL10, IRS4, CACNA1E, CDK13, DLX4, HOXD13, TEX13A, MYT1, B4GALT7, LMAN1L, PMS2P3, SLC22A7, BRF1, IGLV6-57, GART, CDH8, SOX14, TUBGCP2, CZIB, ZNF839, BRD7P3,
NGB, SCNN1D, DDR1-DT, ZXDB, PMS2P2, KCNH1, UCN, DDX11, HADH, OTUD7B, EPM2A, LOC399904, ARMC7, VDAC1, RGR, LBX1, CNTN5, CARD10, LRRC75B, GNGT1, NDUFB8, ZFYVE9, HLCS, TNKS, SLC7A10,
RAD51B, RPL23AP53, IL27RA, MAST1, CENPO, GLRA1, NCAPH2, GHRH, YWHAE, HNRNPH3, ARR3, BOK, PLPPR3, TUB, FAM182A, PMS2P1, SIRT5, HIF1AN, SLC17A6, NCF4, AHI1, ERC2-IT1, FOXP3, CYP2W1, GPLD1
